# VSTM4

Organism: Homo sapiens
Source: Harmonizome dataset LINCS L1000 CMAP CRISPR Knockout Consensus Signatures
Set type: gene perturbation
Association: gene-gene associations by differential expression of gene A following perturbation of gene B
Measurement: gene expression by L1000 assay

V-set and transmembrane domain containing 4.  (NCBI Entrez Gene Database, 196740)

Increased expression (249):
GLOD4, TM4SF1, CHI3L1, MAP7, S100A9, PI3, S100A7, GNAS, DSP, RBM34, KRT6B, FKBP11, CHP1, IFI30, ID1, S100A14, S100P, TPD52L1, POLR2I, S100A10, GJA1, MAGEA3, POU2AF1, NNMT, LGALS4,
IFRD2, AQP3, SERPINB1, SAMSN1, POLR2L, GGH, SERPINB5, PLS3, HOPX, DSG3, PCLAF, CFI, LYZ, S100A8, S100A2, FAM162A, PITX3, IFITM2, ALDH3A2, TSPAN4, CTSB, GSTA4, NPC2, TARP, ETS2,
SLIRP, RHCG, ADH5, NUSAP1, KRT6A, MALL, HPGD, KRT16, STOM, CRNN, CXCL14, LGALS13, S100A12, CLIC3, PERP, DYNLT3, SPRR1A, IFITM3, ACAA2, SERPINB4, USP7, LY6D, CTSZ, YWHAE, AKR1B10,
TFPI, TNS3, CRIP1, MAL, CD69, RGS4, COLEC12, SPRR2B, CKS2, SLCO4A1, SPRR3, CTSE, SEL1L3, CXCL12, SLC9D1, SCEL, ECM1, TNNT1, TGIF1, PTTG1, CHPT1, PCOLCE, JPT1, MZB1, GOLT1B,
CCNA2, CNN3, HSBP1, HDDC2, SERPINA1, ABLIM1, SELL, TSPAN13, COX5B, CYTIP, PITX1, SMAGP, GAMT, ACSL5, PDGFRA, GATM, SATB2, KRT5, KRT8, ELL2, SPRR1B, DYNLT1, NDUFA3, NEAT1, DHCR24,
CNTN1, CASP7, BLNK, CRCT1, HOOK2, KCNF1, HSPE1, ALDH2, FGFR3, ATP5PD, TMEM14A, SSBP1, DCK, RUVBL1, SELENOP, ALDH3A1, ITM2C, CAPZA2, ADH1C, SIGIRR, EZR, SPINK5, F2RL1, H2BC9, PTP4A1,
RGS1, CEACAM6, SAT1, ALDOB, CAVIN2, JMJD6, GALNT10, ZDHHC6, POLE2, SSR4, ADI1, MT1E, ALG5, ID2, HSD17B6, NOP10, ADSL, RNF141, P2RX5, MOB4, SLC35F2, APOA1, HAMP, NME1, RPS27L,
PDLIM1, TNFSF13, NDUFAF1, PGGHG, HYAL1, MT1H, CD59, H2BC5, CCT8, SELENOT, BCL11B, ALPL, HERPUD1, AK1, RPL26L1, REG1A, PHACTR2, IMPA2, CHST2, IQGAP2, SERPINE2, NAMPT, LYN, SLPI, TIMM8B,
CLIC5, OSTF1, ERG28, GSTA1, NDUFC1, EPS8L2, RALB, F12, SLC2A3, TDO2, FAM30A, TBP, SERPINB3, CNBP, ATP1B3, FOLR1, SRP14, SLC1A1, MXRA7, C1QA, SH3BGRL3, FSTL1, KIF1C, CD3D, DNASE1L3,
CTNNA1, HPRT1, PRELID3B, TNNC1, NCF1C, H1-2, PCID2, SIRT3, PRDX4, PODXL, TXN, CRYZ, CTSV, LCN2, CYP2C18, ID3, SEMA3B, SPCS1, GCH1, CD79A, CLDND1, JCHAIN, BBOX1, PPP1R3C

Decreased expression (250):
GAPDH, PTK2, APOD, PTHLH, PIP, SEMA3C, SYT1, ADO, EGR2, DEGS1, GSDME, SNAP25, TOX3, NVL, NID1, PDGFRL, COL4A5, SPOCK1, SOBP, NIBAN1, CYP1B1, CADM1, MX1, TNFSF10, NEFH,
PROM1, KLHL21, AMIGO2, JAG1, CLGN, SFRP4, MEIS2, ANO1, NLGN4X, IGF2BP3, FRY, KIAA0930, NBEA, PTGER4, SERPINF1, TFPI2, TM9SF3, COL4A6, MID1, FHOD3, KCTD12, PKD2, ACTG2, CAV1, LHFPL6,
MSMB, SCGB2A2, FGFR1, COL15A1, DCLK1, ASRGL1, CARD10, ARHGEF40, CD1E, RTN1, SHB, UVRAG, CAV2, BRD4, GALC, FOSB, SORL1, QKI, LPAR6, NDNF, TKTL1, GREB1, SELE, PAEP, RERE,
SERINC5, MMP2, TRIB3, CX3CR1, TFAP2C, TMX4, GALNT14, NFIB, PARM1, COG7, FABP4, CXCL5, NKX3-1, MYH11, ASCL1, SRPX, SCGB1D2, PNMA8A, FASN, NOVA1, MNS1, PRUNE2, INA, RNF144A, TP63,
PLN, SETBP1, ZFYVE26, CHGB, CDCP1, PLAT, HOXD1, ELOVL5, BBX, CHRDL1, OLFM1, EPS8, GNA11, COL14A1, SPRED2, TENT5A, TBC1D8, NOTCH2NLA, CHD9, ADAMTS1, UCHL1, BHLHE41, OGN, NBPF10, MGP,
CORO2A, SNX7, TMCC1, PTN, ZNF423, HIC2, GPRC5B, SIRPA, FYCO1, ARL4A, GLA, RET, AQP1, DMD, NAV2, CCDC86, SLC25A6, TMEM131, CD1B, PPARG, TUBA1A, SPEN, CRYBG3, SCGB2A1, SCGB1A1,
ZCCHC2, GNG4, MCAM, ARMCX1, CSTF2T, CHST1, THSD7A, TBC1D12, IFI44L, NCALD, GALNT7, SEMA4C, BTG2, NUAK1, PRKACB, NFIC, GEM, RSAD2, PEG10, HOMER3, PFN2, CD44, FGF18, SPARCL1, ACKR1,
COL9A2, CYP1A1, ALDH1A2, RADX, SOX9, ARFGEF1, RGS5, SPAG16, ADGRA3, INSM1, RAB11FIP1, CTSD, FAM13A, KCNMA1, DIXDC1, PLCB1, APEX1, PHB2, MMP10, NEUROD1, PPP3CA, SPON2, ELF4, PAFAH1B1, KCTD14,
LPP, KCNK3, ADAM22, EDNRA, HNRNPA1, RBPJ, GULP1, ACSL1, RBPMS, RUNX3, DPT, PIK3CD, SLC6A8, LGR5, COL11A1, IRS1, MFAP5, ARID1A, DNAAF5, GRB7, ADAM9, TNFAIP3, COL21A1, SH2B3, CAVIN3,
L1CAM, LITAF, IRS2, ADGRG1, RHOQ, LRRC49, IL1B, POU2F1, CUX1, TTLL7, TLR7, PAK1, MATN2, SOX13, GALNT6, TRIO, RPS6KC1, MUC16, TATDN2, PUF60, NFE2L3, TMEM35A, NES, SLC39A6, COL1A2

Link: https://ncbi.nlm.nih.gov/gene/196740
